acetaminophen DB00316 mouse GSE37874 sample 2482
Mus musculus, Enrichr library Drug Perturbations from GEO

Study: GSE37874
Set type: genes differentially expressed after treatment with a drug or compound
Resource: http://www.ncbi.nlm.nih.gov/geo/

Up-regulated or higher (301):
Jmjd1c, Plce1, Mmd, Fgd6, Rassf5, Tob1, Tes3-ps, Cks1b, Cstf3, Prps1, Rab30, Rcan1, Vnn1, Syncrip, Spata13, Lgals8, Fn1, Rbpms, Pbdc1, Uap1, Zp1, Fabp5, BC002189, Serpina3n, Cpeb2,
Tmed5, Isyna1, Dipk2a, Tbc1d24, Oard1, Chrna5, LOC100048499, Bcl6, Kpna3, Elavl1, Them4, Magt1, Sbk1, Ahr, Cln8, Sp3, Vasn, Sgtb, Sec24d, Nfkbia, Chp1, Rab18, Rab33b, Cyb561, Lrrc59,
2010003K11Rik, Rexo4, Rap1b, BC023105, GM3601, Pdia5, Arpc3, Jun, Tfdp1, Herpud1, Snx10, Nabp1, Xlr3b, Slc41a2, Ccpg1, Pdgfc, Fgf21, Serpina12, Cldn2, Arcn1, Nrbf2, Clint1, Lats1, Bzw1, Socs3,
Zscan26, Prkd3, Zfhx4, Iffo2, Cog6, Rgs1, Caap1, Rb1, Vps13c, Gm7334, Abcb4, Rpap3, Zdhhc16, Cxcl14, Pira1, Chmp1b2, Rgs16, Manf, Creld2, Ero1b, P3h1, Dnajc12, Taok3, Rnf43, 1810055G02Rik,
Noazfp, Slc1a2, Klf10, Trabd, Fndc3a, Lcn2, Ccl6, Gdap2, Gnpnat1, Ifi47, Dcun1d1, Slc22a7, Xrcc5, Serpina3m, Moxd1, Litaf, Dusp6, Tmem39a, Ifrd1, Stxbp6, Siah1b, Skap2, Tmed3, Dsc2, Acot3,
Hsdl2, Tnfaip8l1, Copb2, Mgat2, Cd53, Pklr, Cyp4a31, Setd4, Mt1, Rras2, Tmem168, Zfp105, Tbc1d15, Irs1, Dnajb9, Fbxo21, Sik1, Tifa, Tpd52, Pim3, Bik, Rhoq, Nat8f5, Cxcl1, Bhlhe40,
Ggcx, Mmachc, Nars1, Nfe2l2, Rnf138rt1, AI464131, Cflar, Tpm4, Arl1, Tkfc, Lrg1, Gys2, Dusp1, Tsc22d3, Ficd, Cops2, Zfp959, Nt5el, Igfbp1, 2310030G06Rik, Chic2, Prdx2, Gbp6, S100a9, Golph3,
Met, Ddhd2, Lysmd3, Noct, Slc25a25, Aqp9, Tmed9, Gadd45g, Pramel25, Sgk1, St3gal4, Cenpc1, Vmp1, Lrp4, Gtf2b, Tm2d1, RAB1, Gm2223, Zfp36, Slc16a6, Enpp1, Stx12, Slc30a5, Ccn1, Arsg,
Crybb3, Ear12, Serp1, Ppp2r1b, Fyb1, Casp8, St3gal1, Tspan12, Gmppb, Gm3579, Mob1b, Twf1, Orm2, Siah2, Gt(ROSA)26Sor, Tgds, C79242, Mob4, Zdhhc20, Dpagt1, Acot4, Mafb, Tm9sf2, A2m, Dnajb4,
Slc22a5, GM2485, Rapgef4, Slc25a47, Ang, Rhpn2, Tmem258, Ccnf, 2210418O10Rik, Atp11c, Nfxl1, Pitpnc1, Tcim, Edrf1, Pdzrn3, Icam1, Sox6, Slco1b2, Cpeb4, Cry1, Psat1, Stmp1, Il1b, Adh4, Dact1,
Hacd3, Txndc11, Higd1c, Kctd12, Ube2e2, Tbx3, Dok2, Il15ra, Lilrb4a, Fbxo11, Klf2, Il6st, Ptp4a1, Ets2, Tob2, Cebpb, C2cd2l, Igsf5, F3, Gdf15, Pawr, Trim39, Rbbp9, Glul, Kdelr2,
Gfra1, Lipg, Nme6, Slc66a2, Pelo, Pag1, Xpot, Enpep, Arfgap3, Apoa4, Ifnar1, Ung, Prtn3, Armcx3, G6pc1, Mettl1, Pcdhb11, Comt, S100a8, Slbp, Ugcg, Fgl1, Mis12, Fos, Mmp14,
Slc38a2

Down-regulated or lower (299):
2310061I04Rik, 2700079J08Rik, Aacs, Aatf, Abca3, Abcb1b, Abcd2, Abhd5, Acacb, Acox2, Acss2, Acy3, Adora1, Adra1b, Afmid, Agxt, Alas2, Aldh1b1, Ank3, Anpep, Aox1, Apobec1, Aqp8, Arf5, Arsa,
Ascc1, Asns, Atg101, AU020206, B4galt1, Bach1, Bach2, BC021614, BC147527, Bltp2, Brip1os, Btbd2, Ca14, Camk1d, Capn2, Cbr1, Cbr3, Cbs, Ccdc59, Ccl27b, Ccl9, Ccm2l, Cd207, Cd99, Cfd,
Chac1, Cited2, Clcn2, Clec2d, Clec2h, Cluh, Cmtm8, Comtd1, Copz2, Coq8a, Coq8b, Cox20, Cox7a1, Cradd, Crlf2, Crtc3, Csnk1g2, Csrp2, Cstf2t, Ctdspl, Cutal, Cxcl9, Cyp17a1, Cyp26a1, Cyp2c55,
Cyp2c70, Cyp4f14, Cyp4f15, D17H6S56E-5, D18ERTD232E, D4Ertd335e, Dbt, Dctpp1, Ddc, Dennd1a, Dgat1, Dhcr7, Dnajc5b, Dnmbp, Dock6, Dpp7, Dynll1, Eif1b, Elovl3, Emc9, Etfbkmt, Ethe1, Fam32a, Fitm1, Fmc1,
Fn3k, Foxa2, Foxq1, Galk1, Gar1, Gas2, Gdf5, Ggnbp1, Gldc, Gm14326, Gm14399, GM19831, Gm4354, Gm5617, Gm6788, Grem2, Gsta1, Gsta2, Gsta4, Gstm2, Gstm3, Gstm4, Gstm6, Gstt3, Hal,
Hebp1, Hivep1, Hmga1b, Hmox1, Hsd17b6, Hsd3b2, Hsd3b3, Hsd3b6, Hspb1, Htatip2, Ier2, Igf2r, Igfals, Igfbp3, Igfbp5, Il11ra3, Il17rc, Inca1, Isoc2b, Ivd, Josd2, Kdm3b, Klhl22, Lage3, Leng8,
Lgals1, Lipt2, Lpin1, Lppos, Ltbp4, Macrod1, Magohb, Map3k11, Gck, Mettl27, Mgp, Mgst3, Mmd2, Mocos, Mpv17l, Mrpl14, Mrpl23, Mrpl40, Mrpl46, Mrps16, Mrps6, Msc, Msh6, Mt2, Mtch1,
Mterf2, Myadm, Naalad2, Nagk, Naglu, NAT6, Nat9, Neat1, Nenf, Nle1, Nlrp6, Nlrx1, Nop2, Nqo1, Nr2f1, Nudt1, Nudt14, Onecut1, Osgin1, Pcdh1, Pcdhga10, Pdk2, Pet100, Pex26, Pfkfb1,
Pgls, Phf8, Phlda1, Pi4k2a, Pip4p2, Plac9, Plbd1, Plin4, Plin5, Pmvk, Pnkd, Pold4, Polr2g, Ppargc1b, Ppdpf, Prkaca, Prkra, Prodh, Prpsap2, Prxl2b, Ptgr1, Pth1r, Pycr3, Rbm43, Rbms2,
Rbp1, Rdh11, Retreg1, Rhou, Rlf, Rnf123, Rnf135, Rps4l, Rrs1, Rtp3, Sds, Scara5, Scly, Sco2, Sema4g, Serpine2, Sfxn1, Sgk2, Sigirr, Sipa1, Slc23a1, Slc25a23, Slc35c1, Slc39a11, Slc39a4,
Slc48a1, Slc4a2, Slc61a1, Slc6a12, Slco1a4, Smagp, Smim19, Smim8, Snai2, Snhg1, Snhg5, Snord47, Snrpa, Socs2, Sparc, Stab2, Stmn1, Sucnr1, Tff3, Thnsl2, Thrsp, Timm10, Tjp3, Tk1, Tmem141,
Tmem150a, Tmem160, Tmem234, Tmem87a, Tmppe, Tomm40l, Tpbpb, Tpst2, Trafd1, Tuba1a, Tubb5, Tzmp1, Ubr4, Unc13b, Upp2, Uqcr10, Uroc1, Vmn1r25, Wdr83os, Zbtb22, Zc3h3, Zdhhc14, Zfp275, Zfp39
